# AA-67-FZ57_10uM

Organism: Homo sapiens
Source: Harmonizome dataset NIBR DRUG-seq U2OS MoA Box Gene Expression Profiles
Set type: drug perturbation
Association: gene-drug perturbation associations by differential expression of gene following drug perturbation
Measurement: gene expression by RNA-seq

Dose=10uM, Isothiourea-1a, HIV Attachment Inhibitors;Chemokine CXCR4 (SDF-1 Receptor) Antagonists targeting CXCR4 (Novartis, 11176403)

Increased expression (19):
FTH1, FTL, EIF4EBP1, HMOX1, GPX4, BEST1, BLVRB, RPL37, NUPR1, TMSB10, NNMT, UBC, SQSTM1, TXNRD1, RPL35, TMEM258, FDPS, ZNHIT1, TRIM16

Decreased expression (6):
- CXCL14 (C-X-C motif chemokine ligand 14)
- DHRS2 (dehydrogenase/reductase 2)
- CALR (calreticulin)
- SDF2L1 (stromal cell derived factor 2 like 1)
- LMF2 (lipase maturation factor 2)
- SRSF2 (serine and arginine rich splicing factor 2)

Link: https://pubchem.ncbi.nlm.nih.gov/compound/11176403
